Organism: Homo sapiens
Source: Harmonizome dataset Tahoe Therapeutics Tahoe 100M Perturbation Atlas
Set type: drug perturbation
Association: gene-drug perturbation associations by differential expression of gene following drug perturbation
Measurement: gene expression by RNA-seq

Increased expression (100):
- COL11A1 (collagen type XI alpha 1 chain)
- NTM (neurotrimin)
- CADM2 (cell adhesion molecule 2)
- PCLO (piccolo presynaptic cytomatrix protein)
- MYH9 (myosin heavy chain 9)
- ERBB4 (erb-b2 receptor tyrosine kinase 4)
- HSP90B1 (heat shock protein 90 beta family member 1)
- DST (dystonin)
- HSP90AB1 (heat shock protein 90 alpha family class B member 1)
- ADGRV1 (adhesion G protein-coupled receptor V1)
- TENM3 (teneurin transmembrane protein 3)
- SRRM2 (serine/arginine repetitive matrix 2)
- UACA (uveal autoantigen with coiled-coil domains and ankyrin repeats)
- DOCK5 (dedicator of cytokinesis 5)
- ITGB1 (integrin subunit beta 1)
- PRKDC (protein kinase, DNA-activated, catalytic subunit)
- RPS2 (ribosomal protein S2)
- BNIP3 (BCL2 interacting protein 3)
- ENO1 (enolase 1)
- RPS12 (ribosomal protein S12)
- HNRNPA1 (heterogeneous nuclear ribonucleoprotein A1)
- CALR (calreticulin)
- SPTBN1 (spectrin beta, non-erythrocytic 1)
- RPS8 (ribosomal protein S8)
- LAMC1 (laminin subunit gamma 1)
- EIF1 (eukaryotic translation initiation factor 1)
- SFTPA2 (surfactant protein A2)
- CDH19 (cadherin 19)
- COL3A1 (collagen type III alpha 1 chain)
- LDHA (lactate dehydrogenase A)
- PDIA6 (protein disulfide isomerase family A member 6)
- SQSTM1 (sequestosome 1)
- ACTG1 (actin gamma 1)
- ITPR2 (inositol 1,4,5-trisphosphate receptor type 2)
- RPL23 (ribosomal protein L23)
- PABPC1 (poly(A) binding protein cytoplasmic 1)
- RPS6 (ribosomal protein S6)
- PTMA (prothymosin alpha)
- NFE2L1 (NFE2 like bZIP transcription factor 1)
- HYOU1 (hypoxia up-regulated 1)
- PCDH18 (protocadherin 18)
- SLC38A2 (solute carrier family 38 member 2)
- MYL6 (myosin light chain 6)
- PARD3B (par-3 family cell polarity regulator beta)
- ASPH (aspartate beta-hydroxylase)
- FOXP2 (forkhead box P2)
- RPL3 (ribosomal protein L3)
- AKAP12 (A-kinase anchoring protein 12)
- XPO1 (exportin 1)
- PCDH7 (protocadherin 7)
- RPL31 (ribosomal protein L31)
- CDH6 (cadherin 6)
- TBC1D5 (TBC1 domain family member 5)
- TMSB4X (thymosin beta 4 X-linked)
- DSCAM (DS cell adhesion molecule)
- SYNE2 (spectrin repeat containing nuclear envelope protein 2)
- OSBPL10 (oxysterol binding protein like 10)
- DDIT4 (DNA damage inducible transcript 4)
- ANKRD11 (ankyrin repeat domain 11)
- THBS1 (thrombospondin 1)
- KTN1 (kinectin 1)
- HSPD1 (heat shock protein family D (Hsp60) member 1)
- BPTF (bromodomain PHD finger transcription factor)
- CKAP5 (cytoskeleton associated protein 5)
- TPI1 (triosephosphate isomerase 1)
- CRISPLD1 (cysteine rich secretory protein LCCL domain containing 1)
- B2M (beta-2-microglobulin)
- HIVEP2 (HIVEP zinc finger 2)
- PTPN1 (protein tyrosine phosphatase non-receptor type 1)
- NCAM2 (neural cell adhesion molecule 2)
- RPS19 (ribosomal protein S19)
- EGFR (epidermal growth factor receptor)
- AGAP1 (ArfGAP with GTPase domain, ankyrin repeat and PH domain 1)
- FBXL17 (F-box and leucine rich repeat protein 17)
- CHD7 (chromodomain helicase DNA binding protein 7)
- WWC2 (WW and C2 domain containing 2)
- YWHAZ (tyrosine 3-monooxygenase/tryptophan 5-monooxygenase activation protein zeta)
- APLP2 (amyloid beta precursor like protein 2)
- EEF1A1 (eukaryotic translation elongation factor 1 alpha 1)
- PPP1R15A (protein phosphatase 1 regulatory subunit 15A)
- DNAJC5 (DnaJ heat shock protein family (Hsp40) member C5)
- WWOX (WW domain containing oxidoreductase)
- SLIT2 (slit guidance ligand 2)
- PEG10 (paternally expressed 10)
- RPL7 (ribosomal protein L7)
- XIAP (X-linked inhibitor of apoptosis)
- EIF4G3 (eukaryotic translation initiation factor 4 gamma 3)
- COL5A2 (collagen type V alpha 2 chain)
- TSC22D1 (TSC22 domain family member 1)
- HECTD1 (HECT domain E3 ubiquitin protein ligase 1)
- GREB1L (GREB1 like retinoic acid receptor coactivator)
- RAD51B (RAD51 paralog B)
- NCOR2 (nuclear receptor corepressor 2)
- ASXL2 (ASXL transcriptional regulator 2)
- PRKCSH (PRKCSH beta subunit of glucosidase II)
- ZNF638 (zinc finger protein 638)
- RPS3 (ribosomal protein S3)
- SCRN1 (secernin 1)
- ATF4 (activating transcription factor 4)
- SAMD4A (sterile alpha motif domain containing 4A)

Decreased expression (100):
- TSC22D2 (TSC22 domain family member 2)
- ZNF292 (zinc finger protein 292)
- BACH2 (BACH transcriptional regulator 2)
- NRG1 (neuregulin 1)
- ADGRL2 (adhesion G protein-coupled receptor L2)
- CTNNA2 (catenin alpha 2)
- CDC73 (cell division cycle 73)
- RHEB (Ras homolog, mTORC1 binding)
- STRN3 (striatin 3)
- MARCHF6 (membrane associated ring-CH-type finger 6)
- GPC3 (glypican 3)
- RTN4 (reticulon 4)
- ZEB2 (zinc finger E-box binding homeobox 2)
- PGAP1 (post-GPI attachment to proteins inositol deacylase 1)
- WDR43 (WD repeat domain 43)
- MKLN1 (muskelin 1)
- ADAM9 (ADAM metallopeptidase domain 9)
- FAM171B (family with sequence similarity 171 member B)
- KMT2C (lysine methyltransferase 2C)
- ARID2 (AT-rich interaction domain 2)
- ATP5F1B (ATP synthase F1 subunit beta)
- ADGRL3 (adhesion G protein-coupled receptor L3)
- ZFAND3 (zinc finger AN1-type containing 3)
- CHD1 (chromodomain helicase DNA binding protein 1)
- SPAG9 (sperm associated antigen 9)
- DYRK1A (dual specificity tyrosine phosphorylation regulated kinase 1A)
- FBXO11 (F-box protein 11)
- LRRN3 (leucine rich repeat neuronal 3)
- NOP58 (NOP58 ribonucleoprotein)
- CAMTA1 (calmodulin binding transcription activator 1)
- SLC5A3 (solute carrier family 5 member 3)
- BMPR2 (bone morphogenetic protein receptor type 2)
- CDH4 (cadherin 4)
- TBL1XR1 (TBL1X/Y related 1)
- PPP1R12A (protein phosphatase 1 regulatory subunit 12A)
- KMT2E (lysine methyltransferase 2E (inactive))
- TUT4 (terminal uridylyl transferase 4)
- AKAP9 (A-kinase anchoring protein 9)
- FNDC3B (fibronectin type III domain containing 3B)
- RYBP (RING1 and YY1 binding protein)
- MAP4 (microtubule associated protein 4)
- TNRC6B (trinucleotide repeat containing adaptor 6B)
- VPS13B (vacuolar protein sorting 13 homolog B)
- TBC1D12 (TBC1 domain family member 12)
- SIPA1L3 (signal induced proliferation associated 1 like 3)
- MTF2 (metal response element binding transcription factor 2)
- ZMYM2 (zinc finger MYM-type containing 2)
- NUP153 (nucleoporin 153)
- RFX7 (regulatory factor X7)
- URI1 (URI1 prefoldin like chaperone)
- HS3ST5 (heparan sulfate-glucosamine 3-sulfotransferase 5)
- SEMA3A (semaphorin 3A)
- POU2F1 (POU class 2 homeobox 1)
- QKI (QKI, KH domain containing RNA binding)
- RAB7A (RAB7A, member RAS oncogene family)
- ATRX (ATRX chromatin remodeler)
- PUM1 (pumilio RNA binding family member 1)
- PDS5A (PDS5 cohesin associated factor A)
- MRPS30 (mitochondrial ribosomal protein S30)
- TMTC2 (transmembrane O-mannosyltransferase targeting cadherins 2)
- ACSL3 (acyl-CoA synthetase long chain family member 3)
- MEF2A (myocyte enhancer factor 2A)
- MEMO1 (mediator of cell motility 1)
- HNRNPA2B1 (heterogeneous nuclear ribonucleoprotein A2/B1)
- KMT2A (lysine methyltransferase 2A)
- ROBO1 (roundabout guidance receptor 1)
- POTEF (POTE ankyrin domain family member F)
- PCDH9 (protocadherin 9)
- PICALM (phosphatidylinositol binding clathrin assembly protein)
- GPCPD1 (glycerophosphocholine phosphodiesterase 1)
- PDS5B (PDS5 cohesin associated factor B)
- ANK2 (ankyrin 2)
- LYPLA1 (lysophospholipase 1)
- PHIP (PHIP subunit of CUL4-Ring ligase complex)
- TAF1D (TATA-box binding protein associated factor, RNA polymerase I subunit D)
- PFN1 (profilin 1)
- EP300 (EP300 lysine acetyltransferase)
- CDH10 (cadherin 10)
- SIK3 (SIK family kinase 3)
- BTG3 (BTG anti-proliferation factor 3)
- DMD (dystrophin)
- HMGA1 (high mobility group AT-hook 1)
- CAPNS1 (calpain small subunit 1)
- SRP54 (signal recognition particle 54)
- BIRC6 (baculoviral IAP repeat containing 6)
- RAI1 (retinoic acid induced 1)
- LUC7L2 (LUC7 like 2, pre-mRNA splicing factor)
- RERE (arginine-glutamic acid dipeptide repeats)
- ARHGEF4 (Rho guanine nucleotide exchange factor 4)
- NAA15 (N-alpha-acetyltransferase 15, NatA auxiliary subunit)
- MLLT10 (MLLT10 histone lysine methyltransferase DOT1L cofactor)
- HS6ST2 (heparan sulfate 6-O-sulfotransferase 2)
- HIF1A (hypoxia inducible factor 1 subunit alpha)
- RAD21 (RAD21 cohesin complex component)
- NCOR1 (nuclear receptor corepressor 1)
- KDM5B (lysine demethylase 5B)
- LHFPL6 (LHFPL tetraspan subfamily member 6)
- GNB1 (G protein subunit beta 1)
- MRPS6 (mitochondrial ribosomal protein S6)
- VAPA (VAMP associated protein A)

Gene list: Anastrozole_NCI-H661
Anastrozole perturbation in NCI-H661 cell line (Tahoe Therapeutics)
